Gene set: LJP005 MCF7 24H-PHA-665752-10
Species: Homo sapiens
Database: Enrichr library LINCS L1000 Chem Pert
Set type: genes differentially expressed after treatment with a drug or compound
Resource: https://clue.io/

Up-regulated or higher (40):
BHLHE40, ASCL1, FN1, LDLR, CAMK2N1, CHGB, LDOC1, ALDOC, MT1M, SCD, IDI1, NMNAT2, ABAT, FDFT1, PLIN2, SC5D, SCRG1, NSDHL, PLCB1, DNAJC6, RAP1GAP, SQLE, INSIG1, HMOX1, NRCAM,
APOD, MAP1B, LMO3, HMGCR, HMGCS1, SYT1, RFX5, KRT7, SCG3, MTSS1, MT1F, DDIT4, BEX1, MSMO1, FADS1

Down-regulated or lower (19):
BST2, CDC25A, COL3A1, CXCL2, FGFR3, IFI16, IFITM1, IFITM2, IFITM3, KLF4, KLK11, MECOM, MYB, NID2, PLAC8, PXDN, RGS2, TMSB15A, WFDC2
